Organism: Homo sapiens
Source: Harmonizome dataset NIBR DRUG-seq U2OS MoA Box Gene Expression Profiles
Set type: drug perturbation
Association: gene-drug perturbation associations by differential expression of gene following drug perturbation
Measurement: gene expression by RNA-seq

Increased expression (11):
- PPDPF (pancreatic progenitor cell differentiation and proliferation factor)
- RHOG (ras homolog family member G)
- TRIM56 (tripartite motif containing 56)
- PFN1 (profilin 1)
- CDC20 (cell division cycle 20)
- SDC4 (syndecan 4)
- KIF22 (kinesin family member 22)
- MAPK12 (mitogen-activated protein kinase 12)
- LGALS1 (galectin 1)
- UBC (ubiquitin C)
- CLPP (caseinolytic mitochondrial matrix peptidase proteolytic subunit)

Decreased expression (20):
MED8, TACR1, RPS12, DELE1, RPS17, SAC3D1, ABCD3, PHF20, SDF4, GTF2A2, CPSF7, TMPRSS4, ZNF703, SLPI, TMSB10, TMPO, UHRF1, DDX46, YIPF4, ANKHD1-EIF4EBP3

Gene list: BE-36-FY37_0.01uM
Dose=0.01uM, N(6)-acetimidoyl-L-lysine, Inducible Nitric Oxide Synthase (NOS-2) Inhibitors targeting NOS2 (Novartis, 2733506)
Link: https://pubchem.ncbi.nlm.nih.gov/compound/2733506
